# EIF3E

Organism: Homo sapiens
Source: CM4AI KOLF21J CRISPRi Gene Perturbation Atlas, Harmonizome

Up-regulated genes (363):
ABHD1, ABHD13, ABHD5, ACAP3, ACKR4, ACOD1, ACOT6, ACTG2, ADAM15, ADAMTS13, ADAMTSL3, ADHFE1, AGK, AGMAT, AK1, AKAP17A, AKAP5, ALOX12, ANGPTL2, ANKMY1, AP5B1, APBB1, APOBEC3F, APOH, ARMCX6,
ARMH1, ARTN, ASNS, ASXL3, ATP12A, ATP6V1B2, ATP8B3, BGN, BIRC5, BMP4, BOLL, BTN3A2, C16orf95, C19orf47, C1orf116, C1orf210, C1orf87, C3, CA1, CA10, CALY, CAT, CAVIN3, CBLN1, CCDC126,
CCDC157, CCDC191, CCDC24, CCDC32, CCDC51, CCDC60, CCNI2, CD226, CDC25B, CENPVL3, CFAP43, CFL2, CHTF8, CIC, CIMAP1D, COG4, COLQ, CPQ, CREBRF, CRYBB1, CRYGB, CSPP1, CTDSP1, CUL7, CWC25,
CXXC4, DCP1B, DEPDC7, DGKI, DHRS1, DIO2, DISP2, DLK2, DMAC2, DNAH6, DNAJB12, DNAJC4, DNTTIP1, DOHH, DOK6, DOP1B, DUSP19, DYNLT2, EBF1, ECT2L, EFNA1, EFNA4, EFNB2, EFS, EI24,
EIF2B2, ELAVL3, ENHO, ENO4, EOLA1, EP300, EPHX3, EPOR, ERICH2, ERMARD, ESYT3, EVI5L, EYA2, FAM131A, FAM184B, FAM221B, FAM228B, FASTKD5, FGF7, FHIP1B, FIBCD1, FJX1, FKBP9, FLCN, FLYWCH1,
FMNL1, FNDC1, FOXB1, FUCA1, GABARAPL1, GATM, GCKR, GCNT7, GGT1, GLI1, GOLGA8B, GOLPH3, GPAT4, GPR87, GPRC5C, GRIK1, GRIK3, GTF2B, H1-1, H2AC15, H3C7, H4C16, HCN3, HDAC9, HMGN3,
HS1BP3, HSD17B2, HSF2BP, HSPA12A, HTRA3, ICAM3, IGFL3, IL10RB, INAFM1, IQCM, IRAG1, IRAK4, IRF9, ISCA2, ITGB1, JRKL, KDM5B, KIAA0319L, KLRD1, LAYN, LHX6, LOC107986837, LPP, LRP10, LRRIQ3,
LRRIQ4, MAN2B1, MAOA, MAP1A, MAP3K10, MARS2, MDP1, MGLL, MMP23B, MOAP1, MRPL12, MSR1, MYO15B, MYOF, NAALADL1, NBPF20, NFKBIE, NGFR, NMRK2, NOS3, NPC2, NPFFR2, NPHP4, NPIPA2, NPIPB12,
NPR2, NPTX1, NPY5R, NUDT18, OPLAH, OR2L5, OTOGL, PALM, PCBD2, PCDHA12, PCDHB15, PCNX1, PDE2A, PFKFB4, PFKL, PGBD2, PHF21B, PHLDB3, PIAS1, PIAS3, PIWIL4, PLCXD1, PLPPR5, PMP22, PMS2,
PNMA6A, POGLUT2, POTEJ, POU5F2, PPP1R16A, PROM2, PRR15L, PRR19, PRRT4, PRRX1, PTGDS, PVR, PYY, QPCT, R3HDM4, RAB3D, RAB8A, RABGGTA, RADIL, RARB, RASD2, RASIP1, RASL10A, RASSF7, RDH16,
RFX8, RGS19, RHBG, RHOB, RNF135, RNF207, RNF212B, RP9, SACK1H, SART3, SDCBP2, SEC14L5, SEC31B, SELENBP1, SELENOP, SEMA3B, SESN2, SETD7, SHOX2, SLC10A7, SLC12A1, SLC22A4, SLC25A14, SLC2A6, SLC46A1,
SLC9A5, SLC9A9, SMAP2, SNX31, SNX33, SPDYA, SPDYE16, ST3GAL1, ST8SIA1, STK11IP, STXBP2, SUN2, SUSD3, SUV39H1, SV2C, SWSAP1, SYNDIG1L, SYT9, SYVN1, TADA2B, TAF6, TBC1D10B, TBC1D14, TBC1D24, TFCP2L1,
TGFB2, THAP3, TLCD2, TMEM138, TMEM179, TMEM200B, TMEM255B, TMEM91, TMOD2, TNC, TNFAIP2, TNXB, TOP3B, TPM1, TRIOBP, TSACC, TSNAXIP1, TTC31, TUBA1C, TUBGCP5, TWNK, UBAP1L, UBE2O, UBOX5, ULBP3,
USP30, UTS2R, VDAC2, VIPR2, VPS4B, VSIG10L, VSTM2L, VWA2, VWC2, WDSUB1, WNT3A, WNT4, WSB2, ZBED1, ZBED8, ZBTB26, ZBTB49, ZFHX4, ZFTRAF1, ZFYVE1, ZKSCAN4, ZNF112, ZNF221, ZNF256, ZNF26,
ZNF404, ZNF454, ZNF470, ZNF536, ZNF547, ZNF585B, ZNF747, ZNF773, ZNF783, ZNF837, ZNF860, ZNHIT2, ZXDB
